Gene list: LJP005 HS578T 3H-torin-2-1.11
Species: Homo sapiens
Database: Enrichr library LINCS L1000 Chem Pert
Set type: genes differentially expressed after treatment with a drug or compound
Resource: https://clue.io/

Up-regulated or higher (70):
- APOD (apolipoprotein D)
- ARID4B (AT-rich interaction domain 4B)
- AZGP1 (alpha-2-glycoprotein 1, zinc-binding)
- BCL6 (BCL6 transcription repressor)
- BRD8 (bromodomain containing 8)
- CBLB (Cbl proto-oncogene B)
- CCK (cholecystokinin)
- CCNG2 (cyclin G2)
- CCNL1 (cyclin L1)
- CDKN1B (cyclin dependent kinase inhibitor 1B)
- CHI3L1 (chitinase 3 like 1)
- DDIT3 (DNA damage inducible transcript 3)
- DSP (desmoplakin)
- FNBP4 (formin binding protein 4)
- GADD45B (growth arrest and DNA damage inducible beta)
- GDF15 (growth differentiation factor 15)
- GOLGA8A (golgin A8 family member A)
- GOLGA8B (golgin A8 family member B)
- GPATCH8 (G-patch domain containing 8)
- GUSBP11 (GUSB pseudogene 11)
- GUSBP3 (GUSB pseudogene 3)
- HBP1 (HMG-box transcription factor 1)
- HECA (HECA ribonucleoprotein granule regulator)
- HMOX1 (heme oxygenase 1)
- HNRNPD (heterogeneous nuclear ribonucleoprotein D)
- HNRNPDL (heterogeneous nuclear ribonucleoprotein D like)
- IFRD1 (interferon related developmental regulator 1)
- IGFBP1 (insulin like growth factor binding protein 1)
- IRS2 (insulin receptor substrate 2)
- ITPR3 (inositol 1,4,5-trisphosphate receptor type 3)
- JUN (Jun proto-oncogene, AP-1 transcription factor subunit)
- KDM3A (lysine demethylase 3A)
- KHDC4 (KH domain containing 4, pre-mRNA splicing factor)
- KIF14 (kinesin family member 14)
- KLHL21 (kelch like family member 21)
- KRT14 (keratin 14)
- KRT17 (keratin 17)
- LOC100272216
- LOC100499177
- LOC100506168
- MARCKS (myristoylated alanine rich protein kinase C substrate)
- N4BP2L2 (NEDD4 binding protein 2 like 2)
- NFIB (nuclear factor I B)
- NOTCH2NLA (notch 2 N-terminal like A)
- NPIPA1 (nuclear pore complex interacting protein family member A1)
- NRGN (neurogranin)
- NVL (nuclear VCP like)
- PIK3C3 (phosphatidylinositol 3-kinase catalytic subunit type 3)
- PILRB (paired immunoglobin like type 2 receptor beta)
- PKD1P1 (polycystin 1, transient receptor potential channel interacting pseudogene 1)
- PLPP3 (phospholipid phosphatase 3)
- PTN (pleiotrophin)
- RIOK3 (RIO kinase 3)
- RSRP1 (arginine and serine rich protein 1)
- S100P (S100 calcium binding protein P)
- SAT1 (spermidine/spermine N1-acetyltransferase 1)
- SCYL3 (SCY1 like pseudokinase 3)
- SLC17A7 (solute carrier family 17 member 7)
- SOX4 (SRY-box transcription factor 4)
- SRD5A1 (steroid 5 alpha-reductase 1)
- SRSF7 (serine and arginine rich splicing factor 7)
- STEAP1 (STEAP family member 1)
- STX1A (syntaxin 1A)
- SULT1C2 (sulfotransferase family 1C member 2)
- SYT1 (synaptotagmin 1)
- TAF1D (TATA-box binding protein associated factor, RNA polymerase I subunit D)
- TBC1D31 (TBC1 domain family member 31)
- TIA1 (TIA1 cytotoxic granule associated RNA binding protein)
- TSPO (translocator protein)
- VAMP2 (vesicle associated membrane protein 2)

Down-regulated or lower (57):
ADCY9, ADH1B, AK1, AQP1, AREG, BAMBI, BCHE, CADM1, CCND1, CCND2, CCT2, CD24, CDC25A, CPA3, CTSC, CYB561, CYP2A6, DDIT4, DRAM1, ENO1, FBN2, FCGBP, FOLR1, GREM1, GUCY1A1,
HBB, HMGN3, HSD17B6, HSPA1A, HSPA2, ID1, IFITM2, IGHM, INSIG1, KRT8, LAPTM4B, MAP7, MAT2A, MID1, MLLT11, MSMO1, NETO2, NFKBIA, PI3, PPP1R3C, PSMD10, QPRT, RRS1, S100A10, SDC2,
SLC27A2, SLC39A8, SQLE, TMEM97, TNNC1, UBL3, ZBED2
